Set: SKP1
Organism: Homo sapiens
Source: Harmonizome dataset LINCS L1000 CMAP CRISPR Knockout Consensus Signatures
Set type: gene perturbation
Association: gene-gene associations by differential expression of gene A following perturbation of gene B
Measurement: gene expression by L1000 assay
S-phase kinase-associated protein 1. This gene encodes a component of SCF complexes, which are composed of this protein, cullin 1, a ring-box protein, and one member of the F-box family of proteins. This protein binds directly to the F-box motif found in F-box proteins. SCF complexes are involved in the regulated ubiquitination of specific protein substrates, which targets them for degradation by the proteosome. Specific F-box proteins recognize different target protein(s), and many specific SCF substrates have been identified including regulators of cell cycle progression and development. Studies have also characterized the protein as an RNA polymerase II elongation factor. Alternative splicing of this gene results in two transcript variants. A related pseudogene has been identified on chromosome 7. [provided by RefSeq, Jul 2008] (NCBI Entrez Gene Database, 6500)
Link: https://ncbi.nlm.nih.gov/gene/6500

Increased expression (249):
SLC1A1, GAPDH, ARMCX1, KRT19, QPCT, ARG2, NT5E, MAGEA3, S100A8, PXDN, PERP, SOX11, GNAS, SERPINA1, CEACAM6, ANXA3, GLS, RAB25, TFPI2, TSPYL5, MYO1B, SYNGR3, FHL1, CD200, ZFP36L2,
SQLE, BTF3P11, FUCA1, SORBS2, CLIC3, GALNT3, EEF1A2, ST6GAL1, CCR2, DBN1, REEP1, AQP3, UCP2, ALOX5, NPY, CENPE, CST6, CD55, LTF, FILIP1L, EPCAM, TIMP1, ATP5MG, SYNE3, MET,
MLXIP, STK38, STK32B, HSPH1, PTPN3, MYO6, DLK1, CHST15, ITGA6, NRIP1, LRRC15, ARNT2, POU2AF1, CAST, DYNLL1, CYP1B1, WIPI1, REXO2, FXYD5, CRISP3, MYBPC1, MAGEA12, CIAO3, SPPL2B, MSMO1,
BAZ1A, KCNK3, GATA3, PLEKHM1, GUCY1A1, RAD23B, FHOD3, SH3GLB1, ECT2, SCN3A, CEACAM5, TCAF1, CA2, PRRX1, LAT2, CHI3L2, GTF3C3, SCEL, CNPY3, LRIF1, ASPM, XIC, RND3, IDH2, CKS2,
CEMIP, PRSS8, CTSH, STX3, MOB4, ELL2, DHCR7, CXADR, KCTD12, CAV2, CYB5R2, HACD1, YBX1, TTN, DES, FLRT3, VGF, NOX4, CMTM6, MKNK2, GPSM2, RRM2, STAG3, SFTPD, FDX1,
MICAL1, TMEM243, NDNF, PDZK1IP1, KRT7, MANSC1, KCNS3, DENND1B, FXYD3, VAMP8, EMP2, FBP1, MMP7, TRPM4, CASP10, CBFA2T3, NEK7, TACSTD2, MFAP5, RAB3B, PROM1, PAM, DCHS1, RACGAP1, EYA1,
PPL, KRCC1, NOP10, LMO2, SLC6A14, S100A14, GSPT2, DEFA4, CTNNAL1, GDE1, ELK3, LAMC2, IL27RA, STK39, BICD2, ARID4A, CD46, SIAH2, LDLR, ST14, RUFY2, DIRAS3, TGFA, USP13, FGD6,
CLDN4, PAX5, IL32, CLIC1, ITSN2, ZC3HAV1, WNK1, SMAGP, ISG15, KIF13B, MLF1, PKIA, IRAK1, PSG5, POU4F1, NFE2L3, MMADHC, ASAP2, TNS1, CLDN1, LARP4, ISL1, TBC1D8B, ETNK1, USP15,
UBE2E3, TPST2, TPTE, SOCS2, GSPT1, SPINT1, TM7SF2, VLDLR, COBLL1, MYD88, TRIB3, FAM50A, IDH1, HLA-B, NINL, FMO5, RUBCN, ITPR3, VANGL1, GREB1, DNAJA3, SLC39A14, SH3BGRL3, CKM, KRT15,
PLBD1, PTPN13, HSPA4L, RNASET2, OAZ1, MYH10, CCDC90B, SIRT3, GRB7, MSX1, SPRR1B, MFN1, CYP27B1, MAN1A1, MYO1D, ESRP1, PRC1, SLC2A5, DLAT, PTPN18, YES1, SPR, MFSD6, MALL

Decreased expression (250):
SKP1, CLU, GPM6B, CP, RPS4Y1, RGCC, NR2F1, PLP1, NUCKS1, SPARCL1, FTH1, IGFBP2, CXCL8, WT1, TUBB2A, CFD, AKR1C3, KLF9, OLFML2A, SELENOP, CRABP1, BBX, AOC1, GPX2, FAM107A,
VWF, NREP, MCAM, MT1X, CFH, AKR1B10, FAM13B, JARID2, PTN, DYNC1LI2, LGALS3BP, MBL2, IFI44L, F3, SQSTM1, HNMT, CTNNB1, PIR, PEG3, RHOBTB3, SPRY2, SPINK1, SORBS1, LARS1, CAMLG,
C8orf33, STAB1, MARCKSL1, GPM6A, CD81, IL7R, LRRC17, DIRAS2, CD36, BAMBI, IRS2, MT1H, PJA2, PTP4A2, PDE4D, ZDHHC6, MCTP1, ASPA, CPS1, PLIN1, C5orf15, DUSP2, LHFPL6, GPX3, MT2A,
AKR1C2, CNTN1, ENC1, ADH1C, SFPQ, SAP18, PBX1, CST7, KAZN, SEPTIN4, PLTP, NTS, MT1E, HINT1, PTGDS, F8, ARL4A, OSBPL1A, CXCL10, TWIST1, CDC42SE1, CPA3, SRSF5, NRIP3, CANX,
CIDEC, PRPS2, EPHX1, BST2, SLC26A2, PMP22, LITAF, PRSS21, SCG5, PCK1, DNAJC12, GINS4, LCP1, ALDH3A1, JCHAIN, SLC16A6, RASIP1, PIK3R1, IDO1, HLA-DPA1, ING3, PFN2, GPRC5B, AKR1C1, HAL,
PPP2CA, PLA2G2A, CDC45, TNFRSF25, ENPP2, MT1F, IGFBP1, LUC7L3, PDIA3, MGLL, SMAD5, HNRNPH1, RNASE1, CD69, SAR1A, GSTA1, PHF20, ZCCHC2, FXYD1, DNASE1L3, CHEK2, ALDH6A1, ENPEP, SPIN1, MT1G,
EGLN3, PAX6, JAG1, KYNU, ABCA8, UBE2B, MAST4, TUBB4A, PRDX2, TPD52, SLC4A4, GPR183, IQGAP2, NES, SMS, ETNPPL, ARB2A, ERAP1, ADH1B, CTSW, CIRBP, SUSD6, SUB1, APOD, MAOB,
TMEM14A, HELLS, MOAP1, BRD8, MT1HL1, COL9A3, GPR137B, COXFA4L2, GABARAPL1, PBLD, PDGFRB, TFDP2, HSD17B4, CDC42, GLUD1, SELENOW, DCXR, GALNT1, ATP8B4, CXCL14, GFAP, TNFAIP2, NFIB, FAM53C, KCNJ2,
MICAL2, HSPA9, FGL1, FTO, CERT1, MYL1, SCRG1, MAFF, ABHD17A, POLG2, TOMM20, HSDL2, AK4, CLK4, RAB14, C6orf62, CHN2, TUBB6, KRT17, SF3A3, SERPINB5, S100B, TNIP1, EIF1AY, MAP3K8,
EIF5A, CRTAM, HSD17B2, DOCK4, RAP2A, PDGFD, CD9, HNRNPA0, RGS1, ABCG2, SLC1A3, TBX2, PHGDH, CD83, DMXL1, LSP1, FOXG1, ARAP3, RARRES1, EDNRB, FANCA, TRAF1, TFAM, EIF2S3, ZFYVE16
